# Capivasertib_SNU-1

Organism: Homo sapiens
Source: Harmonizome dataset Tahoe Therapeutics Tahoe 100M Perturbation Atlas
Set type: drug perturbation
Association: gene-drug perturbation associations by differential expression of gene following drug perturbation
Measurement: gene expression by RNA-seq

Capivasertib perturbation in SNU-1 cell line (Tahoe Therapeutics)

Increased expression (100):
- PDGFC (platelet derived growth factor C)
- ZEB1 (zinc finger E-box binding homeobox 1)
- GAPDH (glyceraldehyde-3-phosphate dehydrogenase)
- CRIM1 (cysteine rich transmembrane BMP regulator 1)
- ZNF292 (zinc finger protein 292)
- QKI (QKI, KH domain containing RNA binding)
- ZFAND3 (zinc finger AN1-type containing 3)
- JMJD1C (jumonji domain containing 1C)
- SSBP2 (single stranded DNA binding protein 2)
- NCEH1 (neutral cholesterol ester hydrolase 1)
- BACH2 (BACH transcriptional regulator 2)
- DSCAM (DS cell adhesion molecule)
- KMT2E (lysine methyltransferase 2E (inactive))
- ARID1A (AT-rich interaction domain 1A)
- WAC (WW domain containing adaptor with coiled-coil)
- SETD5 (SET domain containing 5)
- ADAM9 (ADAM metallopeptidase domain 9)
- ELOVL5 (ELOVL fatty acid elongase 5)
- CDC73 (cell division cycle 73)
- RPS2 (ribosomal protein S2)
- PUM1 (pumilio RNA binding family member 1)
- ARIH1 (ariadne RBR E3 ubiquitin protein ligase 1)
- NAMPT (nicotinamide phosphoribosyltransferase)
- TFG (trafficking from ER to golgi regulator)
- CAMTA1 (calmodulin binding transcription activator 1)
- DYRK1A (dual specificity tyrosine phosphorylation regulated kinase 1A)
- ANKRD17 (ankyrin repeat domain 17)
- NFAT5 (nuclear factor of activated T cells 5)
- EPS8 (EGFR pathway substrate 8, signaling adaptor)
- TSC22D2 (TSC22 domain family member 2)
- DENND4A (DENN domain containing 4A)
- GLS2 (glutaminase 2)
- HIVEP2 (HIVEP zinc finger 2)
- PSME4 (proteasome activator subunit 4)
- ATOSA (atos homolog A)
- EXT1 (exostosin glycosyltransferase 1)
- SENP6 (SUMO specific peptidase 6)
- KDM6A (lysine demethylase 6A)
- RBPJ (recombination signal binding protein for immunoglobulin kappa J region)
- AKAP9 (A-kinase anchoring protein 9)
- CYTH3 (cytohesin 3)
- CRY1 (cryptochrome circadian regulator 1)
- TACC2 (transforming acidic coiled-coil containing protein 2)
- ERO1A (endoplasmic reticulum oxidoreductase 1 alpha)
- CHD1 (chromodomain helicase DNA binding protein 1)
- PPP2R2A (protein phosphatase 2 regulatory subunit Balpha)
- RPL27 (ribosomal protein L27)
- TM4SF1 (transmembrane 4 L six family member 1)
- MRTFA (myocardin related transcription factor A)
- FAM168A (family with sequence similarity 168 member A)
- NUP58 (nucleoporin 58)
- CNOT1 (CCR4-NOT transcription complex subunit 1)
- ABTB2 (ankyrin repeat and BTB domain containing 2)
- RUSC2 (RUN and SH3 domain containing 2)
- RPL28 (ribosomal protein L28)
- ECT2 (epithelial cell transforming 2)
- ARID2 (AT-rich interaction domain 2)
- TENT2 (terminal nucleotidyltransferase 2)
- ELF2 (E74 like ETS transcription factor 2)
- USP24 (ubiquitin specific peptidase 24)
- RBM39 (RNA binding motif protein 39)
- RTN4 (reticulon 4)
- ARID5B (AT-rich interaction domain 5B)
- HELZ (helicase with zinc finger)
- HDAC9 (histone deacetylase 9)
- KMT2C (lysine methyltransferase 2C)
- SESN2 (sestrin 2)
- CTBP2 (C-terminal binding protein 2)
- CNOT4 (CCR4-NOT transcription complex subunit 4)
- HSPA8 (heat shock protein family A (Hsp70) member 8)
- RBMS2 (RNA binding motif single stranded interacting protein 2)
- PHC3 (polyhomeotic homolog 3)
- SPPL3 (signal peptide peptidase like 3)
- CCNL1 (cyclin L1)
- SRGAP1 (SLIT-ROBO Rho GTPase activating protein 1)
- PRRC2C (proline rich coiled-coil 2C)
- ENO2 (enolase 2)
- USP15 (ubiquitin specific peptidase 15)
- NCOA3 (nuclear receptor coactivator 3)
- ECPAS (Ecm29 proteasome adaptor and scaffold)
- ATP9B (ATPase phospholipid transporting 9B)
- TRAF3 (TNF receptor associated factor 3)
- MEF2A (myocyte enhancer factor 2A)
- ZZZ3 (zinc finger ZZ-type containing 3)
- MTMR3 (myotubularin related protein 3)
- NCOR1 (nuclear receptor corepressor 1)
- SLTM (SAFB like transcription modulator)
- OSBPL9 (oxysterol binding protein like 9)
- CUL3 (cullin 3)
- PICALM (phosphatidylinositol binding clathrin assembly protein)
- PPP3CA (protein phosphatase 3 catalytic subunit alpha)
- SEC31A (SEC31 homolog A, COPII component)
- CCNY (cyclin Y)
- NCKAP1 (NCK associated protein 1)
- CNNM2 (cyclin and CBS domain divalent metal cation transport mediator 2)
- COG6 (component of oligomeric golgi complex 6)
- RPS25 (ribosomal protein S25)
- COG5 (component of oligomeric golgi complex 5)
- OLA1 (Obg like ATPase 1)
- PSMD14 (proteasome 26S subunit, non-ATPase 14)

Decreased expression (100):
PTMA, AHNAK, RBMS3, BMP10, B3GALT1, TMSB4X, SCD, VCL, PKM, CPED1, CALM2, HSP90AB1, CCND1, HSPD1, IMMP2L, FOXP1, NBEA, ARL4C, AGAP1, INPP4B, STAT1, TNFRSF11B, ADAM10, RPLP1, GLI3,
SLC1A3, PDE4B, TXNRD1, S100A4, HNRNPU, MYO5C, HSP90B1, MTHFD1L, ALDH1A2, NAP1L1, S100A6, ACTG1, DPYD, ENO1, KPNB1, CITED2, EBNA1BP2, EIF4G3, RPL4, KHDRBS1, TPT1, ENOX1, PDE4D, ZNF438, CENPF,
NPM1, DUSP4, EEF2, HSP90AA1, NUCKS1, GBE1, TTC28, RPS27A, RPL31, ARL6IP1, MKI67, RPLP0, PYGB, NEBL, PRKDC, EHBP1, SMC4, CACNB4, FLNB, EFNA5, SDK1, HNRNPA2B1, MYL12B, EIF2AK2, CDC42BPA,
ALDH3A2, SERPINB1, SQSTM1, TOP2A, EZR, PABPC1, SERBP1, RSL1D1, HMGB1, NPAS2, GSE1, PGK1, RPL23, DLG1, NFIA, UBC, HSPA9, HSPH1, RPL34, LARS1, SOX6, CALM1, RPL19, GNAS, HSPB1
